Organism: Homo sapiens
Source: Harmonizome dataset Carcinogenome Chemical Perturbation Carcinogenicity Signatures
Set type: small molecule perturbation
Association: gene-small molecule perturbation associations by differential expression of gene following small molecule perturbation
Measurement: gene expression by L1000 assay

Increased expression (83):
- AXIN1 (axin 1)
- H2BC21 (H2B clustered histone 21)
- WIF1 (Wnt inhibitory factor 1)
- USP7 (ubiquitin specific peptidase 7)
- GSTZ1 (glutathione S-transferase zeta 1)
- SIRT3 (sirtuin 3)
- RGS2 (regulator of G protein signaling 2)
- GFOD1 (Gfo/Idh/MocA-like oxidoreductase domain containing 1)
- CLTCL1 (clathrin heavy chain like 1)
- BPTF (bromodomain PHD finger transcription factor)
- DGKD (diacylglycerol kinase delta)
- CPT1B (carnitine palmitoyltransferase 1B)
- HERC3 (HECT and RLD domain containing E3 ubiquitin protein ligase 3)
- MSRA (methionine sulfoxide reductase A)
- LUC7L (LUC7 like)
- MED13 (mediator complex subunit 13)
- KLHL2 (kelch like family member 2)
- MAN2A1 (mannosidase alpha class 2A member 1)
- RBM6 (RNA binding motif protein 6)
- FBXO3 (F-box protein 3)
- TARDBP (TAR DNA binding protein)
- ANKRD11 (ankyrin repeat domain 11)
- TCFL5 (transcription factor like 5)
- ELL3 (elongation factor for RNA polymerase II 3)
- SLC27A3 (solute carrier family 27 member 3)
- KHDC4 (KH domain containing 4, pre-mRNA splicing factor)
- SIRT1 (sirtuin 1)
- CASP2 (caspase 2)
- CTNNBIP1 (catenin beta interacting protein 1)
- ATP11B (ATPase phospholipid transporting 11B (putative))
- TSPAN4 (tetraspanin 4)
- ARL17B (ARF like GTPase 17B)
- F9 (coagulation factor IX)
- SERPINE1 (serpin family E member 1)
- TMEM134 (transmembrane protein 134)
- DNMBP (dynamin binding protein)
- PGAP6 (post-GPI attachment to proteins 6)
- PIK3C2A (phosphatidylinositol-4-phosphate 3-kinase catalytic subunit type 2 alpha)
- HECTD4 (HECT domain E3 ubiquitin protein ligase 4)
- GSAP (gamma-secretase activating protein)
- OSBPL10 (oxysterol binding protein like 10)
- CCNA1 (cyclin A1)
- RHBDF2 (rhomboid 5 homolog 2)
- GPR153 (G protein-coupled receptor 153)
- PPOX (protoporphyrinogen oxidase)
- EFNA4 (ephrin A4)
- H2AC19 (H2A clustered histone 19)
- ARHGAP29 (Rho GTPase activating protein 29)
- ANTKMT (adenine nucleotide translocase lysine methyltransferase)
- CBR4 (carbonyl reductase 4)
- ITGA2 (integrin subunit alpha 2)
- PLGLB2 (plasminogen like B2)
- RIGI (RNA sensor RIG-I)
- ANO3 (anoctamin 3)
- CELF1 (CUGBP Elav-like family member 1)
- ZBTB44 (zinc finger and BTB domain containing 44)
- GRWD1 (glutamate rich WD repeat containing 1)
- KIF13A (kinesin family member 13A)
- IFI6 (interferon alpha inducible protein 6)
- KLF13 (KLF transcription factor 13)
- MGRN1 (mahogunin ring finger 1)
- KCTD13 (potassium channel tetramerization domain containing 13)
- CALCOCO1 (calcium binding and coiled-coil domain 1)
- FHOD1 (formin homology 2 domain containing 1)
- STK10 (serine/threonine kinase 10)
- KLK5 (kallikrein related peptidase 5)
- TRIM21 (tripartite motif containing 21)
- RGL2 (ral guanine nucleotide dissociation stimulator like 2)
- TERF2IP (TERF2 interacting protein)
- ROGDI (rogdi atypical leucine zipper)
- RPA4 (replication protein A4)
- KLHL21 (kelch like family member 21)
- HBA1 (hemoglobin subunit alpha 1)
- TAC1 (tachykinin precursor 1)
- FLG (filaggrin)
- CDK5RAP1 (CDK5RAP1 mitochondrial tRNA methylthiotransferase)
- CYP39A1 (cytochrome P450 family 39 subfamily A member 1)
- STUB1 (STIP1 homology and U-box containing protein 1)
- TRANK1 (tetratricopeptide repeat and ankyrin repeat containing 1)
- OCLN (occludin)
- MAPK7 (mitogen-activated protein kinase 7)
- BEAN1 (brain expressed associated with NEDD4 1)
- RIC8A (RIC8 guanine nucleotide exchange factor A)

Decreased expression (142):
TIMM9, OAT, COG7, CCNB2, HERPUD1, PSMD10, MAD2L1, CDC20, PLK1, CCNA2, NEK2, KIF20A, PCNA, PBK, ITGAE, DLGAP5, NFIL3, PRMT1, KIF14, MELK, TTK, CDKN3, CDCA3, CDK4, CDCA8,
BIRC5, ELP5, FXN, BPNT2, PRPF19, APEX1, CDK1, TRIP13, GTF2A2, LDHB, LIAS, IPO4, MCM6, PRC1, RUVBL2, TP53RK, CDC25B, MCM10, TMEM214, NMD3, TLCD3A, DCK, ALG3, AP2M1, PTTG1,
PSMG2, CCNB1IP1, TMEM230, ZNF706, FASTKD5, MRPL46, PRPF31, HMMR, ANAPC1, ASPM, RPL26L1, UCK2, CCT4, RMND1, EMC8, RUVBL1, NUS1, RXYLT1, GOLT1B, SNRPD2, ALG5, LSM3, GEMIN6, KIF11, ERI3,
CHRNA5, SNCA, SNRPA, CENPA, PRDX4, TIPIN, NSA2, NCAPG2, EXOSC8, ASF1B, URM1, MRPS33, HIRIP3, ABCE1, STMN1, RFC4, UBE2C, EAPP, RPA3, TIMM10, RACGAP1, HMGB2, ABHD10, PITX1, KCNK10,
RAC2, NOL8, PCLAF, NABP2, H2AZ2, ZDHHC6, SPCS1, TPX2, SLC1A5, TIRAP, SNRPC, TSPAN6, TXNL1, MSH2, CD58, NUP37, CD164, CCDC59, PIMREG, PHB2, TMEM267, ASF1A, AGPAT3, AAAS, MRTO4,
KIF23, PNO1, ZWILCH, SNRPE, TOMM6, FBL, SF3B5, ODF2, FAM216A, SRPRB, COPZ1, NCAPH, SLC41A3, DDX1, POLA2, GRAP2, ESF1

Gene list: CRCGN015_MCF10A_48H:C04
tranilast 100.0 um perturbation at 48 h in MCF10A (Carcinogenome)
